Gene set: CPC009 HCC515 6H-daunorubicin hydrochloride-10.0
Species: Homo sapiens
Database: Enrichr library LINCS L1000 Chem Pert
Set type: genes differentially expressed after treatment with a drug or compound
Resource: https://clue.io/

Up-regulated or higher (81):
ZNF821 ATP2A3 CYP1A2 CDC14A PPAN SEPTIN6 COLGALT2 IL22RA1 ITGB5 EPB41L1 EXOG SHTN1 PRPF18 RREB1 KCNQ1 LHFPL6 KRT13 ASS1 HBB ALDH9A1 NKAPD1 AGER INF2 PTPN22 CAMK2B
NPR2 PTPN21 REEP4 MLLT11 DTNA LILRB3 MEIS3P1 MTMR7 WASHC3 HNRNPA3 FKBP1A PMAIP1 RIPOR1 EPS8L2 TGFB2 PPFIBP2 ATXN2L NR0B1 IFI44L IGHM IDH3B NR3C1 ECEL1 IDH3G HAVCR1
GPR85 GNAI3 CLTB PROM1 OLFML2B KAZN NPEPL1 GCLC PRAME NBR1 PPIA CDK10 IER3IP1 ITGA2B FEN1 ATOSB ITGA10 CLEC1B ING1 ATP8A1 ALDOA JUN B9D2 RPA1 TCF12
ZNF512B YIPF1 KRT12 NR0B2 CASQ2 ST8SIA3

Down-regulated or lower (142):
ABCA1 ABCA5 ABCA6 ABCD2 ABCF1 ADAM23 ADAMTS7 ADH5 AIPL1 AMACR AMDHD2 ANK1 ANKRD10 ANO1 ANO2 ANXA11 AP3S2 APEH AQP1 ARHGAP25 ARHGAP35 ARHGAP44 ARID5B ARMC9 ARRB2
ASMT ATP1A1 ATP2C1 ATP6V0A1 ATP6V1C1 AUP1 AURKA B3GALT1 BAP1 BHLHE40 BMP2K BNIP3L CA4 CACNB1 CALCA CALU CARMIL1 CASKIN2 CASP10 CASP3 CBFB CCDC33 CCDC40 CCKBR CCL25
CCN2 CCR9 CD84 CD86 CENPC CHD3 CHD8 CHI3L1 CHTOP CIAO3 COIL COL9A1 COL9A2 CSF3R CSTF1 CTF1 CTRL CYP27B1 CYP2D6 DCP1A DCTD DENND1C DEPDC5 DMAC2L DOK5
DUSP10 DVL2 EDNRB EED ELAC1 EMC7 EML3 ERAP1 ESR1 FAIM FAM149B1 FBXO38 FDFT1 FKBP4 FLAD1 FOXC2 GATA1 GGTLC2 GIP GJB1 GNAL GNAZ GYS1 HCFC2 HDAC6
HDGFL3 HEG1 HEMK1 HFE HLA-B HOXA2 HROB HSD17B11 JADE2 JMJD6 JPT2 KAT6A KHDC4 KIF14 LIPA MAP2K5 METRN MNAT1 NNT OXA1L PHKB PLSCR3 PPAT PPIC PSIP1
PSMD9 SH3BP5 SLC25A14 SLC25A16 SLC35A1 SMNDC1 SPAG7 SQOR STAT3 STAT5B STUB1 TCERG1 TIMP2 TP53BP1 TRMT5 VAPB ZNF586
